Silenced gene: SLC22A5
Species: Homo sapiens
Database: CM4AI KOLF21J CRISPRi Gene Perturbation Atlas, Harmonizome

Up-regulated genes (275):
ZNF112 DCUN1D3 LY6G6D LOC102723971 WDR89 FAM240A PGR TGFB3 C8orf74 LPAR5 VWA7 MDGA1 GSC UBR5 TRH CELF6 FHOD3 TCF21 CHRNB3 CX3CL1 TMCO6 IGF2 RGPD5 SPINK9 CCN6
DRC2 PIK3C2G NT5C1B TNIP3 PTGDS ZAN GSTT4 SYCP1 SLC6A4 EPHB3 ERICH3 DIS3L C1orf146 CLDN22 CASP4 KCNN4 SPMAP2L LRRC46 ENTPD2 DENND6A CREG2 SLC39A14 SCARB2 IMPG1 SLC2A2
IL5RA ARR3 LIN28A HAS1 AKR1C2 SPDYE6 SLC5A9 CASQ1 ALAS2 C3orf80 IGDCC4 MIER1 TBXA2R PCDHAC1 CIMIP3 PDE10A OPRL1 PIGZ CAPN11 EOGT DNAJC5G FLRT1 DCUN1D4 RRAS2 RBM24
DUXB CCL5 CIMAP1D BMERB1 HLF MAEL ZFAND3 CCDC7 KALRN DENND4B HRH4 PDZRN4 MCCC2 TMEM156 RGS4 TBC1D20 GATA5 LUZP1 RHOXF1 TMEM255A EPPIN NRGN H2AC7 LY6H MISFA
RPRD1B KLHL28 XIAP VSTM2L TEX26 SYTL4 RAVER2 CEMP1 RGS8 OSMR PRSS51 GLUD2 CHCT1 MYLIP CACNA1S ZNF648 OPTC CCN3 OSBPL1A PTPN7 PTP4A1 LRRIQ4 FMO3 TMEM151A SPINT4
IL10RA C3 NSMCE4A MEX3C MARCOL MUC5B CCR9 OSBPL5 POU4F1 FITM1 NHLRC1 LRRC9 RNF115 RPH3A TRPV5 PCDHA3 TBX15 MAGEC3 LTK CYP1A1 TEX36 MSC FAM162B PARP9 BCAR3
IL4I1 HCLS1 UBQLN1 HACD1 ARHGAP20 CPT2 CFAP97D1 ANXA10 KHDC3L CGB7 PRG4 GOLGA6B GATA1 PCP4L1 ANXA4 PLXDC1 MAP1LC3C SLC22A8 EVPLL PCDHGA12 NR4A2 ZNF404 GH2 SLC13A1 MYH13
GON7 MPO TBXT BAIAP2L2 RFPL2 WDR59 FAM209A FCER1G HES2 SNX19 HGS FRK POGZ L3HYPDH ARF6 PEAR1 FOXE3 GLYAT PEBP4 CPED1 CRIM1 EXOC1L QKI CREBL2 TGM1
CFP OR52N2 ARG2 SEMA3F MAGI1 DHDH THUMPD1 GPATCH8 EDA OLFML1 TNFRSF10A MEIG1 TAS2R43 HS3ST6 GRIA2 FAM221B MINDY3 KCNH3 SH2D7 TOMM20L UBE2L5 SMIM39 SKP2 TTC9B ZSCAN5B
GBX2 ACTL7B RBPJL FOXD1 KIAA0319L FNDC3A ERAS WDR20 FAM185A RIN1 C10orf53 SLC25A25 LOC124904411 SLC16A3 SCG2 LILRA6 TMEM176A RALGAPA2 GRHL2 SLCO1B3 FBXO47 WEE2 HMGCLL1 FOXL2NB CBLN2
HAND1 ZFAND2B TG TAS2R19 CNTNAP4 CCDC198 PTCRA CIROZ IRF8 ATXN2 TTLL1 SLC52A3 CD1D SLC36A3 ALOXE3 WDR36 TLR8 WDHD1 LTB4R2 SPAG8 NOX1 DNAH8 CAMK4 MAMLD1 CD24
